Set: CPC010 VCAP 24H-mepivacaine hydrochloride-10.0
Species: Homo sapiens
Database: Enrichr library LINCS L1000 Chem Pert
Set type: genes differentially expressed after treatment with a drug or compound
Resource: https://clue.io/

Up-regulated or higher (23):
GMNN BMP1 RAB31 JMJD7 CYP51A1 C1orf35 ATP2A3 KYAT3 CLDN15 AFF1 UFM1 CASKIN2 TOP2A EPOR APBA1 PTK2B ABCF3 SLC14A2 DMWD CORO1A ANK3 CYSLTR2 JAK2

Down-regulated or lower (10):
LHX1 P4HA2 TFDP1 OXCT1 BUB1 EPHX2 EI24 ADRA1A NR0B1 IL16
